CPC007 A375 24H-ncgc00181736-02-10.0
Homo sapiens, Enrichr library LINCS L1000 Chem Pert

Set type: genes differentially expressed after treatment with a drug or compound
Resource: https://clue.io/

Up-regulated or higher (75):
GJB3, BAX, APOE, EDA, LSM14A, CCL25, CHCHD7, VIPAS39, BMP7, ADAMTS8, PPP2R5D, BTF3P11, AKT3, HS2ST1, DIPK2B, GREM2, CBLL1, ANP32A, UBQLN2, ATXN1, TM4SF1, SLC27A3, CD40, ADAMTS7, PTK2B,
DCAF10, NOSIP, CDHR1, ADD3, AKAP13, ZNF862, CDH3, ABCA5, ASB4, ESR1, AP3S2, HSD17B11, COMMD4, AFF1, ATP6V1C1, ADAM10, AP2S1, GABRA6, CASP1, RNPS1, ERAP1, GPER1, GAPDH, CLTB, ZRSR2,
HNF4G, FEN1, C2CD5, KAZN, ADRA1A, ZNF839, TAOK2, PCK2, EZH1, KCNK5, MVB12B, CYLD, KLHL9, ASAP2, ASPN, CAT, ASRGL1, CALU, ERLIN1, UBE2C, ARID4B, CYP2J2, DOCK9, CHKB, CA14

Down-regulated or lower (47):
ABR, ACSL5, ADRB2, AGK, AKT1, ANKRA2, BCLAF1, CA5BP1, CACNB1, CDKN2A, CHRNA4, CLN3, CNGB3, COL10A1, COL4A3, COPE, COX5A, CPLANE1, CPOX, CPSF7, CSGALNACT2, CTTN, DDR1, DRD1, GRN,
GYG2, HAUS7, HDLBP, HIF1A, HSPG2, KCNJ12, KCNJ16, KIF14, KIFBP, MELK, NPRL3, NRXN2, PIGB, PPP2R5A, PRKG1, RADX, RNH1, RPL23AP7, SHC1, STAMBP, STK25, TRAPPC13
